# Pre-Adipocyte Indoxyl Sulphate Ldl GSE152724 3

Organism: Mus musculus
Source: Enrichr library RNAseq Automatic GEO Signatures Mouse
Set type: genes differentially expressed between conditions of a GEO RNA-seq study

Up-regulated or higher (250):
1110059E24Rik, 1700066M21Rik, 2210418O10Rik, 2610021A01Rik, Acadm, Acp1, Actr2, AI987944, Akirin1, Akr1c14, Angpt1, Ankef1, Ap3m1, Apc, Arhgap5, Arid4a, Aspn, Atad1, Baz1a, Bclaf3, Bet1, Bkgd, Brix1, Btbd10, C1galt1c1,
Cacybp, Calcrl, Casp12, Cbx3, Ccnh, Cdc123, Cdkn1b, Cep83, Cep85l, Chm, Cibar1, Cip2a, Cirsr, Clec2d, Clpx, Cops2, Crk, Crls1, Csde1, Cul1, D3Ertd751e, Ddx50, Dek, Dhx36, Dsel,
Dynlt3, Eapp, Eif2s2, Eif2s3x, Eif4a2, Emc2, Enpp2, Esf1, Etfbkmt, Etfrf1, Fam107b, Fam241a, Fbxl3, Fkbp3, Fst, Fyttd1, Gadd45g, Gbp6, Gja1, Glmn, Gm14296, Gm14325, Gm14326, Gm1818, Gm4631,
Gm4724, Gmfb, Gnl3, Gnpnat1, Hccs, Hdac2, Hectd2, Herc6, Hibch, Hmgn5, Hnrnpa2b1, Hsp90aa1, Hspa13, Hspa4l, Htatsf1, Ier3ip1, Ifi202b, Ifi204, Ifi205, Ift74, Ipo7, Kbtbd3, Kitl, Klhl9, Knl1,
Kpna3, Krcc1, Krr1, Dld, Lifr, Lysmd3, Manea, Marcks, Matr3, Mdfic, Mfap3l, Mndal, Morc3, Morf4l2, Mospd1, Mospd2, Mphosph8, Mrfap1, Mrpl50, Mtm1, Mynn, Naa20, Nasp, Nbn, Nek7,
Nemf, Nol8, Nop58, Npm1, Nudt4, Nxt2, Ogn, Ola1, Orc4, Osbpl8, Otud6b, Paip1, Pcmtd1, Pdcd10, Pdcl, Pggt1b, Pkn2, Plaa, Pnrc2, Ppig, Ppm1k, Ppp1cb, Ppp4r2, Prpf40a, Psmc6,
Ptn, Rab1a, Rabggtb, Rap2c, Rb1cc1, Rbbp9, Rbm39, Rheb, Rlig1, Rnf13, Rnf2, Rnpc3, Rock1, Rpe, Rpl17-ps5, Samd9l, Sat1, Cd36, Scoc, Sec62, Septin2, Septin7, Set, Wbp4, Spp1, Sgpp1,
Sh3bgrl, Shcbp1, Slbp, Slc33a1, Slc35a5, Smc2, Smc5, Smim15, Snhg16, Snx7, Sp3, Spcs3, Srsf1, Ssb, Ssbp1, Stag2, Steep1, Stk17b, Stk3, Stxbp3, Styx-ps, Sucla2, Sumo1, Syap1, Taf1d,
Tbc1d8b, Tcea1, Tceal9, Tcim, Tdp2, Tex30, Thoc1, Tiparp, Tmem123, Tmem184c, Tmx3, Top1, Trappc13, Trim12c, Trim23, Trmt10c, Trnt1, U2surp, Uba3, Ube2g1, Ube3a, Ubxn4, Uchl5, Ugp2, Unc50,
Vamp7, Vps50, Xlr, Yipf4, Yme1l1, Zfp1004, Zfp229, Zfp280c, Zfp606, Zfp617, Zfp638, Zfp644, Zfp654, Zfp81, Zfp84, Zfp930, Zfp937, Zfp943, Zfp944, Zfp948, Zfp955a, Zfp97, Zfp995, Zranb2

Down-regulated or lower (250):
Acss2, St3gal3, Dph1, Gns, Gbf1, Clpb, Pofut1, Selenon, Fdps, Clec16a, Vac14, Tbrg4, Abcd1, Them6, Gm10254, Apobec3, Slc1a5, Ssc5d, Sulf2, Gm10163, Ddx56, Camta2, Gm4366, Ints1, Gps2,
Nob1, Rin3, Rhog, Eml3, Flna, Gna11, Rpl28-ps1, Ppp1r14b, Coro1b, Ano10, Ppil2, AI837181, Aars2, Eif3b, Naxe, Entpd6, Stim1, Slc35a4, Slc38a10, Atp6v0a1, Alg1, Stom, Pwp2, Gemin5, Mospd3,
Loxl1, Jmjd8, Alg3, BC017158, Ints5, Manbal, Fam234a, Ddost, Slc4a2, Ncdn, Pla2g15, Ttll12, Zdhhc9, Pcdhgb4, Eif4ebp2, Opa3, Kdm4b, Atp5mc1, Sppl2b, Ncaph2, Dhcr24, Sorbs3, Ppp1r13b, Mink1, Dysf,
Uqcc2, Lss, Kcnk3, Sardh, Oxa1l, Tm7sf2, Ambra1, Ddx24, Tesk1, Serpina3c, Fdft1, Tex261, Kcnab2, Slc38a7, Nckap5l, Ptk2b, Prmt2ip, Abcc1, Tmem97, Man2b1, Gm12918, Polr1a, Phka2, C3, Ppp2r5d,
Fbxw5, Elovl1, Vps18, Tmem176a, Fasn, Phrf1, Gm10039, Mroh1, Grn, Med16, Paqr4, Rpl37rt, Ltbp3, Pskh1, Lpcat3, Abcb6, Dhcr7, Prkcsh, Nol6, Mast2, Gcn1, Shf, Zfp385a, Ap2a2, Slc12a4,
Pigt, Rhbdd2, Plxnb2, Abca7, Prag1, Evc, Rnpepl1, Pcdhga10, Ttyh2, Agpat3, Mvd, Trmt1, Tyw1, Mms19, Ndufa3, Rfng, Tmub2, Slc39a3, Col6a1, Rnf167, Tspan4, Polr2l, Col6a2, Ldlr, Ptpn23,
Sptan1, Sidt2, Ipo4, Rpn2, Atg9a, Bcas3, Tm9sf4, Pygb, Rtl8a, Pcx, Reep6, Micall2, Scap, Plod3, Smarca4, Fads3, Rps6-ps4, Drosha, Unc45a, Fads1, Lman2l, Vps51, Coro7, Wdtc1, Bckdk,
Gamt, Mov10, Usp20, Slc27a4, Fads2, Pld3, Ctdnep1, Slc25a10, Med24, Dnlz, Ipo13, Ap3d1, Ccdc97, Atp1a2, Atp13a1, Nup214, Srebf2, Slc12a7, Gm2546, Phb2, Ptpa, Cdh13, Acaca, Pcbp3, Rpl37a,
Tgfb1, Cul7, Ptges, Usp50, Agpat4, Atg2a, Psen2, Lgals3bp, Elac2, Chst12, Gpr108, Plbd2, Serhl, Os9, Gm11942, Tln1, Aacs, Zdhhc3, Pigs, Rpl24, Pmvk, Tnfrsf1a, Nomo1, Mfn2, Tpcn1,
Sema3f, Thbs3, Fem1a, Mvk, Ticam1, Megf8, Cog1, Pip5k1c, Ltbp4, Ubap2, Gm29216, Nr1d1, Cers4, Cad, Lama4, Pomt1, Rfc2, Khk, Ube3b, Dpf2, Smurf1, Tbl2, Arhgdia, Rpsa-ps10, Itga5

Study: GSE152724
